Set: CPC005 HT29 24H-indirubin-10.0
Species: Homo sapiens
Database: Enrichr library LINCS L1000 Chem Pert
Set type: genes differentially expressed after treatment with a drug or compound
Resource: https://clue.io/

Up-regulated or higher (64):
CNOT7 KLK8 CLN3 SH3BP5 KIF18B CDKN1C CMAS ASB4 ABCA1 KCND3 POP4 APEH CD163 DSP TMEM258 AP1M2 PTK2B DERA DCAF8 HSPG2 CEP97 CTRB2 RPAP1 AMDHD2 ALDOB
FAM149B1 EIF2B3 CNPPD1 CHD3 AGL BBX AKT3 PMM2 EP300 LOC100170939 CENPM BGN CD81 COPZ1 NOC2L DRD1 BNC2 APBB2 FDFT1 B3GALT1 B3GALT2 C11ORF48 METTL4 CEP85 HLTF
MBNL2 AHSG ANKRD12 ARMC9 CD84 ERLIN1 CHST3 MROH9 SYNGR3 CASKIN2 POLD4 ELK4 ARHGEF2 ERGIC3

Down-regulated or lower (59):
ABCC5, ANO10, AP3S2, APRT, ATP1B1, AUP1, B4GALT7, BTF3P11, CAPN9, CCKBR, CEP72, CETN3, CYP2A7P1, DHRS2, DTNA, DYNC1LI2, GABBR2, GNG5, H4C4, HAVCR1, HNF4A, HUNK, ID4, IL16, IL22RA1,
INTS9, ITPKA, ITPR1, KAZALD1, KRT5, L1CAM, LAMB4, NCR1, NRIP3, NUDT7, PAGR1, PDE3B, PGAM1, PLEKHH3, PPFIBP2, PSMC6, PTPN21, QTGAL, RTN3, SLC26A1, SMARCA4, TAX1BP1, TMT1A, ZKSCAN4, ZNF783,
ZNF787, ZNF79, ZNHIT2, ZNHIT3, ZNHIT6, ZSCAN18, ZSCAN2, ZSCAN5A, ZSWIM1
